Organism: Mus musculus
Source: Enrichr library RNAseq Automatic GEO Signatures Mouse
Set type: genes differentially expressed between conditions of a GEO RNA-seq study

Up-regulated or higher (250):
2010003K11Rik, 2510009E07Rik, 5031439G07Rik, 6430548M08Rik, Abcb1a, Abcc1, Abcc4, Abcg1, Abhd8, Acnat2, Acot2, Acot6, Adam17, Aebp2, Ago2, Aldh3b1, Ankrd13a, Ano10, Ano6, Apoa4, App, Arhgef2, Arl4c, Asb4, Atf5,
Atp2b2, AU040320, Bahd1, Bcor, Btc, C3ar1, Cadm1, Cand2, Cbr3, Ccbe1, Ccdc9b, Ccl6, Ccng1, Ccr5, Cd14, Cd151, Cd300ld, Cd63, Cd84, Cdc42se1, Cdc42se2, Cdkn1c, Celsr2, Cep170b, Chmp2b,
Chpf, Clcn5, Clec4a1, Clec4n, Clip2, Clock, Cmklr1, Col4a1, Colgalt1, Cxcl5, Cyp2a4, Cyp2b9, Cyp39a1, Cysltr1, Dbndd2, Ddit4l, Ddr2, Dennd5a, Dok2, Dtx4, Dusp3, Dusp4, Eci3, Eeig2, Elfn1,
Entpd1, Epb41l1, Esyt1, Fbxw11, Fkbp9, Fmnl2, Fndc10, Fosl2, Frmd4a, Fstl3, G3bp2, Galnt10, Galnt7, Gas2l1, Glg1, GM20425, Gm8203, Gmfb, Gnaq, Gpat3, Gpx2, Gsta1, Hapln4, Hrh1, Htatip2,
Htra3, Icam1, Ier5, Ifngr2, Igf2bp2, Igf2r, Ikbip, Il1rn, Insig2, Itgb5, Itsn1, Kctd12, Kifap3, Kmt5a, Ksr2, Laptm4b, Lcn2, Leprot, Lepr, Lgals1, Lgals3bp, Lpp, Ly6d, Lysmd3, Maged2,
Map4, Map4k4, Mapkapk2, Marchf9, Mdfic, Mfap3, Mmp28, Morc4, Msr1, Mtmr6, Myh10, Myo1c, Myo9b, Nedd9, Nhlrc3, Nid1, Nqo1, Nt5e, Nucb2, Nupr1, Odc1, Olfm2, Pacc1, Pacs2, Pam,
Plekha1, Plekhb2, Pogk, Ppfibp1, Ppp4r1, Prcp, Prss23, Prune2, Psat1, Ptges3-ps, Ptpn11, Ptpn9, Rab3d, Rap1gap, Rap1gds1, Rap2b, Rapgef5, Rasl10b, Rassf1, Rcc2, Reep5, Rhbdf1, Rhob, Rhoq, Rps6ka1,
Rtn4, S100a10, S1pr2, Scamp5, Cd36, Scn1b, Serpinb6a, Serpinb9, Setd7, Shtn1, Skil, Slamf9, Slc15a3, Slc16a1, Slc16a6, Slc1a4, Slc34a2, Slc3a2, Slc48a1, Slc7a11, Smad6, Smo, Smox, Smpd3, Snx18, Sowahb,
Sowahc, Sptan1, Sptlc2, Src, Srxn1, Ssbp4, St6galnac4, Stk10, Stk24, Stt3b, Sulf2, Syn1, Syt12, Tacc2, Tanc1, Tbc1d10b, Tbc1d31, Tbl1x, Tead1, Tekt5, Tgm2, Tlnrd1, Tlr2, Tlr7, Tlr8,
Tmem43, Tmem65, Tmprss2, Tnfaip1, Tnfaip2, Tnfaip3, Tnip1, Tor3a, Traf3, Treml4, Trib3, Tspan17, Ttc3, Tubb2a, Uap1l1, Vat1, Vopp1, Vsig8, Xpo1, Ywhah, Zbtb4, Zfp532, Zfp704, Zmat3

Down-regulated or lower (250):
Aadat, Abcb8, Acot7, Acy1, Adh6-ps1, Adh7, Adrb3, Agfg2, Ak2, Albfm1, Aldoc, Apoa1, Apof, Apol9a, Aqp11, Aspdh, Atg16l2, Atp5mk, Bdh2, Bloc1s1, C6, C8a, C8b, Ca1, Cabyr,
Camk4, Capn10, Capn8, Carmil1, Casp7, Ccdc30, Ccs, Ces3b, Ces4a, Chac2, Clec2d, Cmc1, Cnot12, Coq10b, Cox7a2, Cox7b, Cwf19l1, Cpn1, Cyp21a1, Cyp21a2-ps, Cyp2d34, Cyp2d37-ps, Cyp2j9, Cyp4a12a, Cyp4a12b,
Cyp4f14, Cyp51, Dbi, Dhcr7, Dmac2, Dpy19l3, Dsg1c, Ebp, Egfr, Elovl3, Emc9, Endog, Enho, Eny2, Ercc5, Erg28, Exosc5, F11, Fabp1, Fah, Fahd1, Fam25a, Fam47e, Fdft1, Fdps,
Fdxr, Fmc1, Fras1, Gapdhrt, Gba2, Galt, Gm13835, Gm3571, Gm42715, GM43738, Gm8893, Gne, Gpx6, Grem2, Grik5, Gsap, Gstk1, Gtf2a2, Gys2, H2az2, Hagh, Hao1, Haus7, Hes6, Higd1a,
Hip1r, Hmgcr, Hmgcs1, Hmgn5, Homer2, Hsd17b10, Hsd17b7, Hsd3b2, Hsd3b3, Hsd3b9, Iah1, Idi1, Ido2, Igf1, Igfals, Impa1, Izumo4, Kcnk5, Kcnn2, Keg1, Kif24, Kyat1, Lifr, Lipe, Lrit2,
Lsm6, Lss, Maco1, Mast3, Mblac2, Mccc2, Mcm10, Mindy3, Mmab, Mpv17l, Mrpl2, Mrpl27, Mrpl48, Mrps25, Mrps31, Msmo1, Mtfp1, Mup-ps20, Mup2, Mup7, Mvd, Mvk, Naa10, Nadsyn1, Ndufa11,
Ndufaf6, Ndufb10, Ndufc2, Ndufs4, Ndufs8, Neb, Ngef, Nherf1, Nlrc5, Nop10, Nr2c1, Nsdhl, Nudt14, Nudt2, Nudt7, Paox, Pcbd1, Pcsk4, Pcyt2, Pde4c, Pdia5, Pex39, Pfkfb3, Pitpnb, Pmvk,
Polg2, Pop5, Prodh2, Psmb10, Ptms, Pyurf, Qdpr, Rab9, Rabggta, Rbbp4, Rbks, Rdh5, Rhobtb1, Rilp, Scarf1, Scnn1a, Scrn2, Sec16b, Selenbp2, Sema4g, Serpina11, Serpina1e, Serpina3k, Serpina9, Shmt1,
Sirt7, Slc22a28, Slc22a30, Slc25a1, Slc25a13, Slc29a1, Slc2a4rg-ps, Slc46a3, Slco1a1, Acat2, Spag7, Spc24, Sqle, Srd5a1, Srsf4, Stap2, Stard4, Sult2a8, Susd4, Syt1, Tcaim, Tecr, Tedc2, Tff1, Them4,
Timm17b, Tk1, Tle1, Tm7sf2, Tmem242, Tmem25, Tmem256, Tmem97, Tpst1, Trak1, Tst, Tstd3, Ttc39c, Ubl7, Upb1, Upp2, Urad, Urah, Usp2, Wbp2, Xylb, Zfand4, Zfp488, Zfyve21, Zranb1

Gene list: Pyroptosis Caspase11 4-Gasdermin-D Hepatitis GSE97234 1
Study: GSE97234
